# BRD-K21680192_mitoxantrone_HME1_24_h_3.33_um

Organism: Homo sapiens
Source: Harmonizome dataset LINCS L1000 CMAP Signatures of Differentially Expressed Genes for Small Molecules
Set type: small molecule perturbation
Association: gene-small molecule associations by differential expression of gene following small molecule perturbation
Measurement: gene expression by L1000 assay

Increased expression (92):
- PEX11A (peroxisomal biogenesis factor 11 alpha)
- E2F2 (E2F transcription factor 2)
- OVGP1 (oviductal glycoprotein 1)
- EPHB2 (EPH receptor B2)
- DEFB1 (defensin beta 1)
- MMP1 (matrix metallopeptidase 1)
- PTGS2 (prostaglandin-endoperoxide synthase 2)
- KNG1 (kininogen 1)
- MXI1 (MAX interactor 1, dimerization protein)
- CILP (cartilage intermediate layer protein)
- COL11A1 (collagen type XI alpha 1 chain)
- AQP9 (aquaporin 9)
- S100A7 (S100 calcium binding protein A7)
- IDS (iduronate 2-sulfatase)
- TMEM45A (transmembrane protein 45A)
- NGRN (neugrin, neurite outgrowth associated)
- GPNMB (glycoprotein nmb)
- APLP2 (amyloid beta precursor like protein 2)
- RAB25 (RAB25, member RAS oncogene family)
- SERPINA3 (serpin family A member 3)
- F13A1 (coagulation factor XIII A chain)
- KRAS (KRas proto-oncogene, GTPase)
- SERPINA5 (serpin family A member 5)
- PTGDS (prostaglandin D2 synthase)
- LYN (LYN proto-oncogene, Src family tyrosine kinase)
- TSPAN7 (tetraspanin 7)
- CD4 (CD4 molecule)
- MYCN (MYCN proto-oncogene, bHLH transcription factor)
- CD84 (CD84 molecule)
- PAEP (progestagen associated endometrial protein)
- TRBC1 (T cell receptor beta constant 1)
- XIST (X inactive specific transcript)
- LTBP1 (latent transforming growth factor beta binding protein 1)
- TFDP2 (transcription factor Dp-2)
- 1060P11.3
- PDE1A (phosphodiesterase 1A)
- TNFSF10 (TNF superfamily member 10)
- RBP4 (retinol binding protein 4)
- CTSV (cathepsin V)
- RASGRP1 (RAS guanyl releasing protein 1)
- EPHA3 (EPH receptor A3)
- HRG (histidine rich glycoprotein)
- CTSB (cathepsin B)
- VTCN1 (V-set domain containing T cell activation inhibitor 1)
- SOD2 (superoxide dismutase 2)
- SULF1 (sulfatase 1)
- DNAJC6 (DnaJ heat shock protein family (Hsp40) member C6)
- ANO1 (anoctamin 1)
- SLC1A4 (solute carrier family 1 member 4)
- IFITM1 (interferon induced transmembrane protein 1)
- PCBP2 (poly(rC) binding protein 2)
- BCL11A (BCL11 transcription factor A)
- FMO2 (flavin containing dimethylaniline monoxygenase 2)
- TPD52 (tumor protein D52)
- ACKR3 (atypical chemokine receptor 3)
- DMXL2 (Dmx like 2)
- FRY (FRY microtubule binding protein)
- IFI6 (interferon alpha inducible protein 6)
- CADM1 (cell adhesion molecule 1)
- SYNE1 (spectrin repeat containing nuclear envelope protein 1)
- STAP2 (signal transducing adaptor family member 2)
- CFD (complement factor D)
- CYBB (cytochrome b-245 beta chain)
- LRRC17 (leucine rich repeat containing 17)
- EPHX1 (epoxide hydrolase 1)
- OLR1 (oxidized low density lipoprotein receptor 1)
- FECH (ferrochelatase)
- TCF4 (transcription factor 4)
- MDFIC (MyoD family inhibitor domain containing)
- SERPINF1 (serpin family F member 1)
- KCNJ2 (potassium inwardly rectifying channel subfamily J member 2)
- AQP1 (aquaporin 1 (Colton blood group))
- CXCL10 (C-X-C motif chemokine ligand 10)
- ADD3 (adducin 3)
- ALDH5A1 (aldehyde dehydrogenase 5 family member A1)
- S100A9 (S100 calcium binding protein A9)
- CLEC7A (C-type lectin domain containing 7A)
- UCP2 (uncoupling protein 2)
- PTPN6 (protein tyrosine phosphatase non-receptor type 6)
- SFRP4 (secreted frizzled related protein 4)
- GC (GC vitamin D binding protein)
- CSTA (cystatin A)
- CLU (clusterin)
- PRKAR2B (protein kinase cAMP-dependent type II regulatory subunit beta)
- ALDH2 (aldehyde dehydrogenase 2 family member)
- GNS (glucosamine (N-acetyl)-6-sulfatase)
- CYB561 (cytochrome b561)
- SEL1L3 (SEL1L family member 3)
- PTPRD (protein tyrosine phosphatase receptor type D)
- SLC16A6 (solute carrier family 16 member 6)
- ITFG1 (integrin alpha FG-GAP repeat containing 1)
- ITGBL1 (integrin subunit beta like 1)

Decreased expression (63):
- ACTN1 (actinin alpha 1)
- BAG3 (BAG cochaperone 3)
- BIN1 (bridging integrator 1)
- CA2 (carbonic anhydrase 2)
- CAVIN1 (caveolae associated protein 1)
- CCNA2 (cyclin A2)
- COA3 (cytochrome c oxidase assembly factor 3)
- DDIT4 (DNA damage inducible transcript 4)
- DKK1 (dickkopf Wnt signaling pathway inhibitor 1)
- DLC1 (DLC1 Rho GTPase activating protein)
- DNAJB1 (DnaJ heat shock protein family (Hsp40) member B1)
- DUSP5 (dual specificity phosphatase 5)
- EDNRB (endothelin receptor type B)
- FABP7 (fatty acid binding protein 7)
- FHL2 (four and a half LIM domains 2)
- FLNA (filamin A)
- FOSL1 (FOS like 1, AP-1 transcription factor subunit)
- GLOD4 (glyoxalase domain containing 4)
- GPM6B (glycoprotein M6B)
- HPGD (15-hydroxyprostaglandin dehydrogenase)
- HSPA8 (heat shock protein family A (Hsp70) member 8)
- IGFBP4 (insulin like growth factor binding protein 4)
- IRS2 (insulin receptor substrate 2)
- ITGA6 (integrin subunit alpha 6)
- KLF6 (KLF transcription factor 6)
- KLK5 (kallikrein related peptidase 5)
- LASP1 (LIM and SH3 protein 1)
- LBR (lamin B receptor)
- MACF1 (microtubule actin crosslinking factor 1)
- MAFF (MAF bZIP transcription factor F)
- MKI67 (marker of proliferation Ki-67)
- MMP7 (matrix metallopeptidase 7)
- MRPL12 (mitochondrial ribosomal protein L12)
- MYBPC1 (myosin binding protein C1)
- MYC (MYC proto-oncogene, bHLH transcription factor)
- NIBAN1 (niban apoptosis regulator 1)
- NNMT (nicotinamide N-methyltransferase)
- PACSIN2 (protein kinase C and casein kinase substrate in neurons 2)
- PCNA (proliferating cell nuclear antigen)
- PHLDA1 (pleckstrin homology like domain family A member 1)
- PLK1 (polo like kinase 1)
- PMP22 (peripheral myelin protein 22)
- PSMB8 (proteasome 20S subunit beta 8)
- PTX3 (pentraxin 3)
- PUF60 (poly(U) binding splicing factor 60)
- PXDN (peroxidasin)
- RPS11 (ribosomal protein S11)
- RPS4Y1 (ribosomal protein S4 Y-linked 1)
- SLC16A3 (solute carrier family 16 member 3)
- SOX9 (SRY-box transcription factor 9)
- SPRY2 (sprouty RTK signaling antagonist 2)
- SPTBN1 (spectrin beta, non-erythrocytic 1)
- STIP1 (stress induced phosphoprotein 1)
- TFF1 (trefoil factor 1)
- TGFBR2 (transforming growth factor beta receptor 2)
- TIPARP (TCDD inducible poly(ADP-ribose) polymerase)
- TLE1 (TLE family member 1, transcriptional corepressor)
- TM4SF1 (transmembrane 4 L six family member 1)
- TPX2 (TPX2 microtubule nucleation factor)
- UBE2S (ubiquitin conjugating enzyme E2 S)
- UGCG (UDP-glucose ceramide glucosyltransferase)
- USP22 (ubiquitin specific peptidase 22)
- VGLL4 (vestigial like family member 4)
